# BRD-U73238814_-666_A375_6.0_h_10.0_um

Organism: Homo sapiens
Source: Harmonizome dataset LINCS L1000 CMAP Signatures of Differentially Expressed Genes for Small Molecules
Set type: small molecule perturbation
Association: gene-small molecule associations by differential expression of gene following small molecule perturbation
Measurement: gene expression by L1000 assay

Increased expression (37):
1060P11.3, ADA2, ADGRG2, AEBP1, AKR1C2, BTG2, CA12, CAPG, CD40, CD99, CHST15, COL10A1, COL5A1, CPE, CYP1B1, DBI, DCN, ENPP1, FMOD, HBB, HMOX1, HSPA1A, MAFB, MGP, MMP11,
MT1M, PAPSS2, PBX1, PEG3, PIK3C2B, PTGIS, RARRES2, RGCC, SLC7A7, SLC7A8, SULF1, TNFSF10

Decreased expression (21):
- STK39 (serine/threonine kinase 39)
- MCOLN1 (mucolipin TRP cation channel 1)
- CCND1 (cyclin D1)
- TMEM47 (transmembrane protein 47)
- AKAP12 (A-kinase anchoring protein 12)
- TSPAN13 (tetraspanin 13)
- CSTA (cystatin A)
- BZW2 (basic leucine zipper and W2 domains 2)
- FST (follistatin)
- CCNB1 (cyclin B1)
- SERPINB2 (serpin family B member 2)
- PTGS2 (prostaglandin-endoperoxide synthase 2)
- MOK (MOK protein kinase)
- ENPP2 (ectonucleotide pyrophosphatase/phosphodiesterase 2)
- IL13RA2 (interleukin 13 receptor subunit alpha 2)
- RRS1 (regulator of ribosome synthesis 1)
- GALNT1 (polypeptide N-acetylgalactosaminyltransferase 1)
- PTPRK (protein tyrosine phosphatase receptor type K)
- MAFF (MAF bZIP transcription factor F)
- IGFBP3 (insulin like growth factor binding protein 3)
- ENOPH1 (enolase-phosphatase 1)
